# RANBP1

Organism: Homo sapiens
Source: Harmonizome dataset CM4AI KOLF21J CRISPRi Gene Perturbation Atlas
Set type: gene perturbation
Association: gene-gene perturbation associations by differential expression of gene A following perturbation of gene B
Measurement: gene expression by RNA-seq

RAN binding protein 1. This gene encodes a protein that forms a complex with Ras-related nuclear protein (Ran) and metabolizes guanoside triphosphate (GTP). This complex participates in the regulation of the cell cycle by controlling transport of proteins and nucleic acids into the nucleus. There are multiple pseudogenes for this gene on chromosomes 9, 12, 17, and X. Alternative splicing results in multiple transcript variants. [provided by RefSeq, Jul 2013] (NCBI Entrez Gene Database, 5902)

Increased expression (234):
LILRA6, CDKN2B, GJB5, MTTP, GYPB, MFAP5, ADAD2, TNIP3, ARSF, ARHGEF15, ADTRP, SIRPB1, SSTR1, RASL10A, LCE1B, GPR52, ADGRE3, IZUMO3, IGFL2, NANOS3, GLUD2, DCAF4L1, TRAT1, NOTUM, NMUR2,
FAM9C, CYP4A22, STAP1, DHRS9, RBP4, WFDC11, NFE2, AREG, CSNK2A3, PTGS2, BHMT2, C1orf146, MS4A14, MYH6, KHDC3L, PRSS36, ADAT3, SPINK14, MUC22, LBX2, ANKRD30B, LOC107986837, NECTIN4, PHF24, GBP6,
GBP2, YPEL4, GPR34, ZG16, FMO2, SMLR1, HTD2, SMIM33, PLPP4, CIROZ, CIMIP4, CPNE8-AS1, DEFB109B, LOC124902436, STPG3, H2BC3, ELOA2, ELAPOR2, C1QTNF9B, IGSF22, TFEC, LIX1, PCDHB11, DMP1, ATP6V1B1,
NTRK1, TARP, GPR75, FAM90A26, GDF10, RASAL3, CCR8, PAPOLB, ABCA8, UGT2A1, LRRC71, OOSP1, IL1R2, C9, ALG10B, PCK1, CST11, PTPN22, C18orf63, DYDC1, EDN2, SLC13A2, MAGEA2B, PCDHGB2, HIGD2B,
CABP5, ALAS2, PSG9, CD28, KCNC2, ORM2, SLC25A31, IL12A, TBC1D26, SLC6A20, EHF, HCRT, PATE4, PPP1R14C, ALOXE3, CDH15, CPA2, TBX1, SPATA4, SPINK9, TDRD10, MORN5, NTN5, UGT2B15, RESP18,
GSTT2B, ART4, ADGRA1, PRR15L, NRGN, TTC24, SLC51B, GGN, TMEM156, SMPD3, GOLGA8N, ANXA1, ANXA8, SHBG, OXER1, AKR1C2, PHOX2A, NEUROD4, ZBED6, ITPKA, PSORS1C1, NAT2, FAM151A, SCN3A, POU3F2,
ABCA13, C11orf42, CARNS1, PPP1R27, CLCA2, APOL6, RGN, INTS6, MISFA, MESP2, ARMC10, NHP2, PCSK1N, MMP23B, SPIN3, ISCU, CNIH4, ERBB4, DDTL, EIF4E1B, BBS5, PRDM6, SPMIP8, H2BC26, PVALEF,
HPGD, DTL, PDIK1L, SLC1A5, RSPRY1, CEP295NL, MRPS2, MRPL11, AUNIP, AIMP1, CFL1, NAT16, RPS19BP1, KLC2, ALG2, CTSS, C17orf114, ENTPD6, ATP5MG, LUC7L3, ABHD15, DND1, CLMB, ZNF532, RNF185,
ZFP37, SLC39A4, PPM1J, VSTM2L, GUCY1B1, RAB23, CENPA, DHRS1, MANF, GRAMD4, HMGB1, PIMREG, RASEF, H2AC8, ATXN3, GPR137B, UBR7, POLD4, CMC2, HLA-DRA, RCE1, HAUS4, IGFBP6, MKRN1, BTF3,
ADRM1, LYRM9, TRIM34, TSLIG3B, PIAS1, SCAND1, CDIPT, BROX, APBA1

Decreased expression (114):
ICAM5, EGFL6, SLC46A1, HRH1, C11orf96, CD22, TBX22, JSRP1, CLEC4D, TRPV3, VAX2, DKK2, MYL3, TNS2, MMP21, PTGER4, RUFY4, HAS1, RGL4, SPDYE5, NCR1, TBX10, ARL13A, DNAAF11, SMPD1,
DRC1, SLC31A2, TLR5, ACOT1, CEL, ZNF816, NPIPB12, UBE3D, BAX, SLC4A3, SEMA4F, SRSF7, SHOX, EEF2, CENPL, SLC60A2, NCEH1, ABCG2, CCDC92B, DUSP10, H4C6, MYLK4, RANBP3L, POM121L2, MEI4,
SBF2, MUC12, ADAMTS20, TNFRSF25, MYOCD, CCDC148, CFAP46, VPS13B, AAK1, STK40, SMARCA5, RCSD1, C4orf50, LRRC36, EMC1, TENT5C, H2BC13, MATN4, GPN1, KIF5A, ZNF514, HS3ST3A1, UBE2QL1, RNF31, TBX15,
GBX1, HARS1, SLC25A22, URM1, ZNF544, MGARP, TRPV2, ENDOD1, ZMYM2, XPOT, NSUN6, MLYCD, ZNF644, HNRNPUL2, LDB1, ZNF202, RIC8A, ISCA2, AFF4, TRIM25, WASF2, MYBBP1A, NAIP, HSPA2, GULP1,
SLC9B1, POPDC3, AOC2, ZNF837, ABCF1, PSME3IP1, ARHGEF1, MTM1, ARL4A, KLHL29, BRD4, PPFIA3, MARCKS, TACC2
